CPC003 HA1E 24H-vincristine sulfate-10.0
Homo sapiens, Enrichr library LINCS L1000 Chem Pert

Set type: genes differentially expressed after treatment with a drug or compound
Resource: https://clue.io/

Up-regulated or higher (106):
- IPO7 (importin 7)
- H2BC8 (H2B clustered histone 8)
- DDX31 (DEAD-box helicase 31)
- RAD50 (RAD50 double strand break repair protein)
- BMP3 (bone morphogenetic protein 3)
- MYCBP (MYC binding protein)
- CEP104 (centrosomal protein 104)
- CEP290 (centrosomal protein 290)
- IGHMBP2 (immunoglobulin mu DNA binding protein 2)
- AOX1 (aldehyde oxidase 1)
- INO80B (INO80 complex subunit B)
- HTR3A (5-hydroxytryptamine receptor 3A)
- ZP2 (zona pellucida glycoprotein 2)
- PMS2P5 (PMS1 homolog 2, mismatch repair system component pseudogene 5)
- ANKRA2 (ankyrin repeat family A member 2)
- AHCYL2 (adenosylhomocysteinase like 2)
- ASPN (asporin)
- CA4 (carbonic anhydrase 4)
- ITGA2B (integrin subunit alpha 2b)
- TLL2 (tolloid like 2)
- TIMM9 (translocase of inner mitochondrial membrane 9)
- TBC1D1 (TBC1 domain family member 1)
- CPD (carboxypeptidase D)
- OTOF (otoferlin)
- FHL1 (four and a half LIM domains 1)
- NUDT21 (nudix hydrolase 21)
- WASHC3 (WASH complex subunit 3)
- DTNB (dystrobrevin beta)
- KCNN4 (potassium calcium-activated channel subfamily N member 4)
- BAHCC1 (BAH domain and coiled-coil containing 1)
- KRT4 (keratin 4)
- LOC100508797
- OGT (O-linked N-acetylglucosamine (GlcNAc) transferase)
- ALG12 (ALG12 alpha-1,6-mannosyltransferase)
- ACTL7A (actin like 7A)
- LIMCH1 (LIM and calponin homology domains 1)
- JAK1 (Janus kinase 1)
- LRFN4 (leucine rich repeat and fibronectin type III domain containing 4)
- SFRP1 (secreted frizzled related protein 1)
- CEP76 (centrosomal protein 76)
- APAF1 (apoptotic peptidase activating factor 1)
- HFE (homeostatic iron regulator)
- PCNA (proliferating cell nuclear antigen)
- DYRK2 (dual specificity tyrosine phosphorylation regulated kinase 2)
- RPAIN (RPA interacting protein)
- LTBR (lymphotoxin beta receptor)
- SNX11 (sorting nexin 11)
- ADAM12 (ADAM metallopeptidase domain 12)
- TAX1BP1 (Tax1 binding protein 1)
- EPHA3 (EPH receptor A3)
- EIF2B3 (eukaryotic translation initiation factor 2B subunit gamma)
- NPRL3 (NPR3 like, GATOR1 complex subunit)
- PPP2R5D (protein phosphatase 2 regulatory subunit B'delta)
- WFDC8 (WAP four-disulfide core domain 8)
- LAMB1 (laminin subunit beta 1)
- ZRSR2 (zinc finger CCCH-type, RNA binding motif and serine/arginine rich 2)
- EPHX2 (epoxide hydrolase 2)
- ENDOU (endonuclease, poly(U) specific)
- ACBD3 (acyl-CoA binding domain containing 3)
- IL6ST (interleukin 6 cytokine family signal transducer)
- BBIP1 (BBSome interacting protein 1)
- MPZL1 (myelin protein zero like 1)
- IDS (iduronate 2-sulfatase)
- ITGB1BP1 (integrin subunit beta 1 binding protein 1)
- YME1L1 (YME1 like 1 ATPase)
- ZNF33B (zinc finger protein 33B)
- PRPF18 (pre-mRNA processing factor 18)
- NRF1 (nuclear respiratory factor 1)
- SOS2 (SOS Ras/Rho guanine nucleotide exchange factor 2)
- ALOX5AP (arachidonate 5-lipoxygenase activating protein)
- TJAP1 (tight junction associated protein 1)
- TAF6 (TATA-box binding protein associated factor 6)
- CAST (calpastatin)
- CTNNAL1 (catenin alpha like 1)
- HDAC6 (histone deacetylase 6)
- ADCYAP1 (adenylate cyclase activating polypeptide 1)
- MAB21L1 (mab-21 like 1)
- BCL6 (BCL6 transcription repressor)
- GAPDH (glyceraldehyde-3-phosphate dehydrogenase)
- ZNF839 (zinc finger protein 839)
- DLEC1 (DLEC1 cilia and flagella associated protein)
- DNMT1 (DNA methyltransferase 1)
- ARHGAP26 (Rho GTPase activating protein 26)
- LMO4 (LIM domain only 4)
- ITGB4 (integrin subunit beta 4)
- NPAS2 (neuronal PAS domain protein 2)
- FAM193B (family with sequence similarity 193 member B)
- OSBPL7 (oxysterol binding protein like 7)
- PPP1R13L (protein phosphatase 1 regulatory subunit 13 like)
- IMPG1 (interphotoreceptor matrix proteoglycan 1)
- CASP1 (caspase 1)
- DENND5B (DENN domain containing 5B)
- ZNF93 (zinc finger protein 93)
- CCND2 (cyclin D2)
- CFH (complement factor H)
- UBR7 (ubiquitin protein ligase E3 component n-recognin 7)
- GFPT2 (glutamine--fructose-6-phosphate transaminase 2)
- IER3 (immediate early response 3)
- ME2 (malic enzyme 2)
- ZNRF4 (zinc and ring finger 4)
- AP1S1 (adaptor related protein complex 1 subunit sigma 1)
- EI24 (EI24 autophagy associated transmembrane protein)
- XK (X-linked Kx blood group antigen, Kell and VPS13A binding protein)
- HRC (histidine rich calcium binding protein)
- XPNPEP1 (X-prolyl aminopeptidase 1)
- PLCE1 (phospholipase C epsilon 1)

Down-regulated or lower (141):
ASB8, CYP4B1, COPZ2, PPFIBP2, AGBL2, CD58, AKTIP, ARID5B, CENPM, TGFBR2, STAMBP, FOS, CCL8, FBXW4P1, ATP2C1, ANO10, HEBP1, FMO2, TMEM267, BABAM2, JMJD7, MAPKAPK2, CYP1A1, EXOC7, ARHGAP25,
DNAJC9, AKT1, APC, COQ8A, ADCY2, C11orf71, LOXL1, DDX3X, WIPI1, DCP1A, ACSBG2, CTH, EML3, GAPDH, ABCC3, ELOVL6, BMP8B, CTRL, CASP3, CHRNA4, ARTN, DHX9, CDC25A, ERGIC3, COMT,
DICER1, SIRAL2, CAP2, CES3, PRKAR1B, CETN3, CPS1, BNC2, PTK2B, GUCY1A2, CCL5, IQGAP1, CCDC59, CENPN, BLK, DECR1, ACO2, CRB1, CSPG4, EHMT1, IL17RC, NT5DC2, CHIC2, PPIA, CALU,
FXR1, TM9SF3, DUSP3, ACTN2, CALCRL, ASIC2, GTF3C2, BUB1, FLAD1, LRRC41, COL1A1, CYP2A7, COMMD4, CDKN2D, CDK16, ZNF813, RHOV, TP53BP1, NET1, KHDC4, STIMATE, CSTF2T, CNOT8, NIBAN1, CNGB1,
KDSR, XBP1, ATF4, MYL9, FNDC4, CALM1, CBLB, DCK, CSH1, ATP2A3, HRH3, PRCP, FFAR2, C6orf62, H4C4, CSGALNACT2, APBB2, ERG, LSR, ADH5, DHRS12, NAV2, NUS1P3, CARHSP1, COLGALT2,
FAIM, ELAC1, RECK, GOSR2, SLC25A46, ATP7A, PPIL2, CA9, PSMD9, ACTG1, KDELR2, B9D2, EGFR, AMZ2, CALR, SPAG7
